SSTR5
Homo sapiens, Harmonizome dataset LINCS L1000 CMAP CRISPR Knockout Consensus Signatures

somatostatin receptor 5. Somatostatin and its related peptide cortistatin exert multiple biological actions on normal and tumoral tissue targets by interacting with somatostatin receptors (SSTRs). The protein encoded by this gene is one of the SSTRs, which is a multi-pass membrane protein and belongs to the G-protein coupled receptor 1 family. The activity of this receptor is mediated by G proteins which inhibit adenylyl cyclase, and different regions of this receptor molecule are required for the activation of different signaling pathways. A mutation in this gene results in somatostatin analog resistance. Alternatively spliced transcript variants have been identified in this gene.[provided by RefSeq, Feb 2010] (NCBI Entrez Gene Database, 6755)

Link: https://ncbi.nlm.nih.gov/gene/6755
Set type: gene perturbation
Association: gene-gene associations by differential expression of gene A following perturbation of gene B
Measurement: gene expression by L1000 assay

Increased expression (250):
RPS4Y1, KDM5D, EIF1AY, NRN1, SSBP2, LTF, CNPY3, TSPYL5, SLC5A6, PECR, FABP7, CXCL8, NIBAN1, CHI3L2, CHI3L1, NVL, LCK, ERBB3, GNAS, SORL1, PITX3, HLA-DQA1, CHAC1, DHDDS, ADGRG2,
ATF3, PTGES, DDX11, BCL11B, INSM1, ZIC1, DDX3Y, ASS1, BPHL, COCH, GAP43, CEMIP, SLC39A8, TRAPPC3, NFKB2, LRRFIP1, AQP9, H2AZ2, NELL2, TOMM20, PLAAT4, TNFAIP3, HERPUD1, WASHC4, SLC1A1,
IL2RG, CR2, RXYLT1, DHFR, ICAM2, GPR37, MLPH, ELOVL5, ACSS3, IPO13, S100A7, BIRC3, FBXO11, SNAP25, DEGS1, CXADR, DDIT3, HOMER2, ITPRID2, HMGCS1, GPSM3, LCN2, FYB1, COL9A2, C6orf62,
PTP4A2, TIMM9, TESC, SPINK2, CST1, PDIA3, TMBIM6, FA2H, SNHG32, RPS27L, HERC5, RCBTB2, PCSK1, DEPTOR, HSPA5, AMPD3, AGTPBP1, CNR1, CFB, ARID4A, MMP10, SOX10, WFDC2, VLDLR, PADI2,
EIF3E, GPRC5A, GNAQ, NQO2, BMP7, NRIP3, MEA1, S100B, ITPR3, PRKAR2B, STEAP3, ZNF274, DAAM1, SLC4A4, ARHGDIB, DEFB1, ADD3, FMO3, ITGA4, CYP1B1, MTARC1, CPEB1, CST4, NKX3-1, SLPI,
TTTY15, IKBKE, ANO1, USP9Y, SLC35A3, TMX4, PLAAT3, FGFR1, LMO2, SOX11, ARMCX3, PRKCQ, PMP2, CTNNAL1, CD300A, ELOVL2, ANK3, GANAB, SV2B, C1orf54, SRPX2, PODXL, TRAF5, GAL, CD3E,
CTBS, CENPU, EYA2, CYB5R2, TTC17, RARRES1, CAMTA1, PROM1, LAMP3, SERPINB9, GGH, CD52, ITGB2, PIK3C3, PRUNE2, FXYD5, ARMCX6, SELL, IGFBP1, KDSR, SRD5A1, KRCC1, ENPP4, KRT7, CLIC1,
RAD23B, CA12, GAS7, SV2A, RPS17, CD1E, SKIC2, SEC61B, LGALS13, BMP4, PLP1, PLK2, PON3, TMEM255A, SERP1, TNFSF10, PIP4K2A, B4GALT6, CYBB, TBC1D15, MUC5B, RAB25, SMR3B, TYRP1, ST3GAL6,
ACOX2, NSA2, RAB27A, HTN1, MAPK1IP1L, ADAT1, MMUT, LY75, EPB41L4B, TBCC, TMEM158, SPP2, RNASE6, NTS, DDR2, SERPINB10, FNBP1, ALOX5, PCDH9, PNMA2, AUTS2, CLGN, MUC4, PRPF19, MREG,
RETREG1, LTB, CMPK1, CYP27A1, KLHDC8A, FAR2, BEX1, GRB14, MEOX2, ADRA2A, ATP1A1, ZBTB38, MS4A1, PJA2, CEACAM5, KRT10, CD1B, PARK7, SPON2, LST1, DCHS1, PINLYP, RFC2, ANXA6, GSPT2

Decreased expression (248):
AKR1C3, XIC, TNNT1, AKR1C1, AKR1C2, FHL1, ADIRF, ALDH1A1, MT1E, ID1, SERPINA1, KRT18, RTN2, CHKB, PHACTR2, TNS3, PDGFD, SLC38A1, RGCC, SPON1, FABP4, FBLN1, ID3, KRT17, MFAP5,
ANPEP, MAF, MAGEA3, P2RY14, AREG, LRRC17, BLNK, KRT14, PRKCZ, NXN, HIC2, HEPH, TPM2, CRABP2, GSN, TM4SF1, S100A4, CDKN2A, PFN2, TRPS1, GSTA1, PTGS2, GJA1, C1QA, SEMA3C,
MN1, SIK1, SST, PMP22, EMP1, BASP1, TCF4, GPNMB, GOLGA8A, OSBPL10, CPE, MBOAT2, KRT5, PLXNB1, AKR1B10, PLXNA1, CLIC3, IFI27, TMEM14A, AKR1B1, ENPP2, FRY, ZEB2, GAS1, DAAM2,
OGN, CREB3L2, TPSAB1, LOXL1, PEG10, IL1R1, PDGFRA, MIR22HG, CDC42EP3, BIK, CFD, DDX3X, FBN1, LPCAT1, COL5A1, SLC16A1, SGK1, RNASE1, CCN2, NFATC3, GULP1, SPINK1, PIM1, TXLNA, CCNE1,
PDGFRL, CD320, TSPAN7, TBX3, C1QB, TNNI2, SULF1, ASPN, COL5A2, SGCE, HSPB8, CD9, MT1G, SPOCK1, PTGIS, CPA3, IGFBP2, SLCO4A1, MDFIC, MTCL1, TIMP3, TGFBR2, TFEC, MMP2, SFRP1,
POGLUT2, ATP6V1D, NOTCH2, SFN, MYH2, KRT16, EMCN, MT1F, CHST15, PROCR, HMGB3, TGM1, TTN, LHFPL6, GNAI1, CLEC3B, MECOM, NR2F1, ABCC1, MITF, ITGAE, GSTP1, GPER1, BTG2, FILIP1L,
NAA40, COL4A2, JADE3, PPL, FADS3, PLPP1, HMGCS2, CALD1, GAS6, PCSK1N, KRT6B, EPS8L2, DUSP11, PLS3, MAN1A1, HMGN3, CCL8, GOLM1, KLF4, CD70, SPRR2B, CEL, TMEM243, GDE1, SLC24A3,
TNS1, KLK10, CADM1, LTBP2, PPP1R3C, WFDC1, C14orf132, VPS72, CCNG2, ZNF512B, TFF3, AOPEP, PYGM, MXI1, CLEC10A, DES, SLC6A8, NOTCH1, NOTCH2NLA, HOXB2, EXOSC4, DAB2, COBLL1, GRAMD2B, EEF1A2,
TENT4A, TRAK1, PAFAH1B1, ADAMTS5, ZBED2, AMIGO2, PLTP, MXRA7, CKM, PEX2, KRT8, NEAT1, SPINT2, SUGCT, TGM3, CBX6, CCL2, WSB2, CREB1, RIN2, TBL1XR1, SEC14L1, H1-2, PDE2A, CD36,
DPEP3, DMD, KDM6A, FBXL7, CXCL9, RANBP1, PRTN3, SLC25A1, MYL1, ACP5, ZNF395, CUX1, TIMM17B, PNMA1, C2CD2, GZMB, FGFR4, ADAMDEC1, IL32, STON1, MEIS1, ECM1, ADAM19
